Organism: Mus musculus
Source: Enrichr library HDSigDB Mouse 2021
Set type: gene signatures collected for Huntington's disease research
Resource: https://www.hdinhd.org/

Genes (35):
Atp11a, C2cd2l, Capsl, Cdk2ap2, Cep72, Coil, Creld2, Dhodh, Eaf2, Ebp, Gas2, Hspa2, Krt72, Krt73, Macroh2a1, Mipep, Nhej1, Nudt16l1, Olfml2b, Pcsk7, Pithd1, Pole, Pyroxd1, Rasl11b, Recql4,
Rnpc3, Rpia, Slu7, Smpd2, Taf12, Tdp1, Tnnt2, Tonsl, Tpm3, Utp23

Gene list: HD-specific Set Of Genes (Cluster 7) PMID28499347
Study: PMID:28499347
